CPC011 A549 6H-rizatriptan benzoate-10.0
Homo sapiens, Enrichr library LINCS L1000 Chem Pert

Set type: genes differentially expressed after treatment with a drug or compound
Resource: https://clue.io/

Up-regulated or higher (79):
- ABCD3 (ATP binding cassette subfamily D member 3)
- ADH5 (alcohol dehydrogenase 5 (class III), chi polypeptide)
- ADRA2A (adrenoceptor alpha 2A)
- ADRA2B (adrenoceptor alpha 2B)
- ALDOB (aldolase, fructose-bisphosphate B)
- AREG (amphiregulin)
- ARFIP1 (ARF interacting protein 1)
- ARID5B (AT-rich interaction domain 5B)
- ASAP3 (ArfGAP with SH3 domain, ankyrin repeat and PH domain 3)
- ATF4 (activating transcription factor 4)
- ATP2B1 (ATPase plasma membrane Ca2+ transporting 1)
- AURKA (aurora kinase A)
- BACH1 (BTB domain and CNC homolog 1)
- BCAP29 (B cell receptor associated protein 29)
- BCL6 (BCL6 transcription repressor)
- BMP15 (bone morphogenetic protein 15)
- BMP3 (bone morphogenetic protein 3)
- BTBD2 (BTB domain containing 2)
- BUB1 (BUB1 mitotic checkpoint serine/threonine kinase)
- C11orf71 (chromosome 11 open reading frame 71)
- CAPN10 (calpain 10)
- CCDC59 (coiled-coil domain containing 59)
- CD44 (CD44 molecule (IN blood group))
- CDC14A (cell division cycle 14A)
- CENPE (centromere protein E)
- CEP85 (centrosomal protein 85)
- CHD8 (chromodomain helicase DNA binding protein 8)
- CLPP (caseinolytic mitochondrial matrix peptidase proteolytic subunit)
- CNOT3 (CCR4-NOT transcription complex subunit 3)
- CNOT8 (CCR4-NOT transcription complex subunit 8)
- CYB561 (cytochrome b561)
- CYP1A2 (cytochrome P450 family 1 subfamily A member 2)
- CYTH1 (cytohesin 1)
- DHDDS (dehydrodolichyl diphosphate synthase subunit)
- DKFZP434A062 (uncharacterized LOC26102)
- DNAJC6 (DnaJ heat shock protein family (Hsp40) member C6)
- DRD1 (dopamine receptor D1)
- DYRK1B (dual specificity tyrosine phosphorylation regulated kinase 1B)
- ERG28 (ergosterol biosynthesis 28 homolog)
- FRZB (frizzled related protein)
- FTH1P5 (ferritin heavy chain 1 pseudogene 5)
- GLP2R (glucagon like peptide 2 receptor)
- GOLGA1 (golgin A1)
- GOLGB1 (golgin B1)
- GRM5 (glutamate metabotropic receptor 5)
- HBS1L (HBS1 like translational GTPase)
- HLA-F-AS1 (HLA-F antisense RNA 1)
- HOXB8 (homeobox B8)
- IDS (iduronate 2-sulfatase)
- IFI44L (interferon induced protein 44 like)
- IGHM (immunoglobulin heavy constant mu)
- INTS3 (integrator complex subunit 3)
- ITGB4 (integrin subunit beta 4)
- KIF5C (kinesin family member 5C)
- LAP3 (leucine aminopeptidase 3)
- LGI1 (leucine rich glioma inactivated 1)
- LPCAT4 (lysophosphatidylcholine acyltransferase 4)
- NOL3 (nucleolar protein 3)
- NOX1 (NADPH oxidase 1)
- NPAS2 (neuronal PAS domain protein 2)
- NPEPL1 (aminopeptidase like 1)
- NPHP4 (nephrocystin 4)
- PLS1 (plastin 1)
- PMS2P3 (PMS1 homolog 2, mismatch repair system component pseudogene 3)
- PRCP (prolylcarboxypeptidase)
- PRDX1 (peroxiredoxin 1)
- PTPN12 (protein tyrosine phosphatase non-receptor type 12)
- RASGRF1 (Ras protein specific guanine nucleotide releasing factor 1)
- REEP4 (receptor accessory protein 4)
- RPA1 (replication protein A1)
- RRN3 (RNA polymerase I transcription factor RRN3)
- SLC5A6 (solute carrier family 5 member 6)
- SMYD3 (SET and MYND domain containing 3)
- TAF6 (TATA-box binding protein associated factor 6)
- TMEM230 (transmembrane protein 230)
- TRIM13 (tripartite motif containing 13)
- WSB2 (WD repeat and SOCS box containing 2)
- ZNF451 (zinc finger protein 451)
- ZNF768 (zinc finger protein 768)

Down-regulated or lower (54):
- ADRA1A (adrenoceptor alpha 1A)
- AGO1 (argonaute RISC component 1)
- AGPAT3 (1-acylglycerol-3-phosphate O-acyltransferase 3)
- ANGPT2 (angiopoietin 2)
- APOBEC3G (apolipoprotein B mRNA editing enzyme catalytic subunit 3G)
- AQP8 (aquaporin 8)
- ARID4A (AT-rich interaction domain 4A)
- ASMT (acetylserotonin O-methyltransferase)
- ASXL2 (ASXL transcriptional regulator 2)
- B4GALT1 (beta-1,4-galactosyltransferase 1)
- C1RL (complement C1r subcomponent like)
- C6orf62 (chromosome 6 open reading frame 62)
- CAPZB (capping actin protein of muscle Z-line subunit beta)
- CARMIL1 (capping protein regulator and myosin 1 linker 1)
- CDHR1 (cadherin related family member 1)
- COX7A2 (cytochrome c oxidase subunit 7A2)
- CPNE6 (copine 6)
- CREB1 (cAMP responsive element binding protein 1)
- DNASE1L1 (deoxyribonuclease 1 like 1)
- DOCK6 (dedicator of cytokinesis 6)
- DYNC1LI2 (dynein cytoplasmic 1 light intermediate chain 2)
- EGFR (epidermal growth factor receptor)
- EHD3 (EH domain containing 3)
- ELAC2 (elaC ribonuclease Z 2)
- ERLIN1 (ER lipid raft associated 1)
- FDFT1 (farnesyl-diphosphate farnesyltransferase 1)
- GDPD5 (glycerophosphodiester phosphodiesterase domain containing 5)
- GJA5 (gap junction protein alpha 5)
- GTF2E2 (general transcription factor IIE subunit 2)
- GYG2 (glycogenin 2)
- HSPA13 (heat shock protein family A (Hsp70) member 13)
- JAG1 (jagged canonical Notch ligand 1)
- KCNJ12 (potassium inwardly rectifying channel subfamily J member 12)
- KCNK5 (potassium two pore domain channel subfamily K member 5)
- KLF15 (KLF transcription factor 15)
- LCOR (ligand dependent nuclear receptor corepressor)
- LHX1 (LIM homeobox 1)
- LMX1B (LIM homeobox transcription factor 1 beta)
- MAPRE3 (microtubule associated protein RP/EB family member 3)
- NOS3 (nitric oxide synthase 3)
- PCBD1 (pterin-4 alpha-carbinolamine dehydratase 1)
- PRPF18 (pre-mRNA processing factor 18)
- PRR5 (proline rich 5)
- PRSS23 (serine protease 23)
- PTK2B (protein tyrosine kinase 2 beta)
- RAC2 (Rac family small GTPase 2)
- SH3BP5 (SH3 domain binding protein 5)
- SNHG20 (small nucleolar RNA host gene 20)
- SYK (spleen associated tyrosine kinase)
- ULK2 (unc-51 like autophagy activating kinase 2)
- XBP1 (X-box binding protein 1)
- ZNF821 (zinc finger protein 821)
- ZNF83 (zinc finger protein 83)
- ZNF862 (zinc finger protein 862)
